Organism: Homo sapiens
Source: Enrichr library Old CMAP
Set type: genes differentially expressed after treatment with a drug or compound
Resource: http://www.broadinstitute.org/cmap/

Up-regulated or higher (100):
ABCG4, ACAA2, ACOT11, ACSL4, ADGRL1, AIRIM, ANKRD12, ARID4A, ARID4B, ARSJ, ARVCF, BNC1, CCNE2, CDC27, CIAO1, CLCC1, CMKLR2, CNNM4, CPOX, CRCP, DENND4C, DERL1, DHRS2, DTNA, EEIG1,
EGLN2, EGR1, EID1, ELOC, ERAP1, FGFR1, FOXO1, GAMT, GLIPR1, GON4L, GPR21, HIF1AN, HNRNPD, HSPA6, INHBC, KIAA0040, LOC647070, LSM14B, MAN2C1, MED14, MMP19, MVK, MXD4, MYO1C, MYO9B,
N4BP1, NCAPH2, NIPAL3, NPAS2, NPPA, NUDT11, OSBPL10, OTUB1, PAK3, PDXK, PLSCR1, PPM1B, PPP1CB, PSG9, PTP4A1, PTPRF, RBM48, REST, RGS12, RPL7, RPS6KB1, SCAMP1, SCN1B, SDHAF3, SEC23B,
SEZ6L, SIX2, SLC5A5, SRC, STAM2, SVIL, TACC1, TAOK2, TMA16, TMPRSS11D, TOP3A, TOPORS, TPT1, TRAPPC14, TSC22D2, UBE3A, UBOX5, VIPR1, WDR19, WTAP, WWP2, ZNF112, ZNF408, ZNF652, ZNF79

Down-regulated or lower (100):
- ADAMTS1 (ADAM metallopeptidase with thrombospondin type 1 motif 1)
- ANXA2P3 (annexin A2 pseudogene 3)
- ARFGAP1 (ARF GTPase activating protein 1)
- ARMC6 (armadillo repeat containing 6)
- ASB6 (ankyrin repeat and SOCS box containing 6)
- AUNIP (aurora kinase A and ninein interacting protein)
- BAK1 (BCL2 antagonist/killer 1)
- C19orf53 (chromosome 19 open reading frame 53)
- C1orf115 (chromosome 1 open reading frame 115)
- C6orf47 (chromosome 6 open reading frame 47)
- CCNO (cyclin O)
- CD151 (CD151 molecule (Raph blood group))
- CHAC1 (ChaC glutathione specific gamma-glutamylcyclotransferase 1)
- CKB (creatine kinase B)
- CLASRP (CLK4 associating serine/arginine rich protein)
- CS (citrate synthase)
- CST3 (cystatin C)
- CTSK (cathepsin K)
- CYP27B1 (cytochrome P450 family 27 subfamily B member 1)
- DCLRE1B (DNA cross-link repair 1B)
- DMBT1 (deleted in malignant brain tumors 1)
- DNAJA4 (DnaJ heat shock protein family (Hsp40) member A4)
- DYSF (dysferlin)
- EHD3 (EH domain containing 3)
- EMD (emerin)
- EPS8L2 (EPS8 signaling adaptor L2)
- ERCC2 (ERCC excision repair 2, TFIIH core complex helicase subunit)
- FAM53B (family with sequence similarity 53 member B)
- FCGRT (Fc gamma receptor and transporter)
- FGFBP1 (fibroblast growth factor binding protein 1)
- FKBP2 (FKBP prolyl isomerase 2)
- GANAB (glucosidase II alpha subunit)
- GBA1LP (glucosylceramidase beta 1 like, pseudogene)
- GNAI1 (G protein subunit alpha i1)
- GP1BA (glycoprotein Ib platelet subunit alpha)
- GTF2H4 (general transcription factor IIH subunit 4)
- GTPBP6 (GTP binding protein 6)
- HLA-DMB (major histocompatibility complex, class II, DM beta)
- INPP5E (inositol polyphosphate-5-phosphatase E)
- IRF7 (interferon regulatory factor 7)
- ITM2C (integral membrane protein 2C)
- KAT2A (lysine acetyltransferase 2A)
- LOC100292959
- LOC441453
- LOC728498
- MDK (midkine)
- MGMT (O-6-methylguanine-DNA methyltransferase)
- MINDY3 (MINDY lysine 48 deubiquitinase 3)
- MOGS (mannosyl-oligosaccharide glucosidase)
- MRPL12 (mitochondrial ribosomal protein L12)
- MRPS34 (mitochondrial ribosomal protein S34)
- MTG1 (mitochondrial ribosome associated GTPase 1)
- NECTIN2 (nectin cell adhesion molecule 2)
- NMNAT2 (nicotinamide nucleotide adenylyltransferase 2)
- NOD1 (nucleotide binding oligomerization domain containing 1)
- NVL (nuclear VCP like)
- NXPH4 (neurexophilin 4)
- ODR4 (odr-4 GPCR localization factor homolog)
- PACSIN2 (protein kinase C and casein kinase substrate in neurons 2)
- PADI1 (peptidyl arginine deiminase 1)
- PAFAH1B2 (platelet activating factor acetylhydrolase 1b catalytic subunit 2)
- PCDHGB5 (protocadherin gamma subfamily B, 5)
- PHKA1 (phosphorylase kinase regulatory subunit alpha 1)
- PIK3C2B (phosphatidylinositol-4-phosphate 3-kinase catalytic subunit type 2 beta)
- PIK3R2 (phosphoinositide-3-kinase regulatory subunit 2)
- PIK3R5 (phosphoinositide-3-kinase regulatory subunit 5)
- PPP1R13B (protein phosphatase 1 regulatory subunit 13B)
- PRKCD (protein kinase C delta)
- PRPH (peripherin)
- PUS1 (pseudouridine synthase 1)
- RABL3 (RAB, member of RAS oncogene family like 3)
- RAD54L (RAD54 like)
- RCOR3 (REST corepressor 3)
- RHBDF1 (rhomboid 5 homolog 1)
- RNF4 (ring finger protein 4)
- SEMA3A (semaphorin 3A)
- SHROOM2 (shroom family member 2)
- SIX1 (SIX homeobox 1)
- SLC10A3 (solute carrier family 10 member 3)
- SLC27A5 (solute carrier family 27 member 5)
- SLC35C1 (solute carrier family 35 member C1)
- SLC35E3 (solute carrier family 35 member E3)
- SLC38A12 (solute carrier family 38 member 12)
- SLC43A1 (solute carrier family 43 member 1)
- ST3GAL5 (ST3 beta-galactoside alpha-2,3-sialyltransferase 5)
- SUGP1 (SURP and G-patch domain containing 1)
- TAOK1 (TAO kinase 1)
- TEAD3 (TEA domain transcription factor 3)
- TMEM177 (transmembrane protein 177)
- TNFRSF12A (TNF receptor superfamily member 12A)
- TNNT1 (troponin T1, slow skeletal type)
- TOMM22 (translocase of outer mitochondrial membrane 22)
- TSPAN32 (tetraspanin 32)
- TSPYL1 (TSPY like 1)
- TSR2 (TSR2 ribosome maturation factor)
- TWNK (twinkle mtDNA helicase)
- UBE2O (ubiquitin conjugating enzyme E2 O)
- WARS2 (tryptophanyl tRNA synthetase 2, mitochondrial)
- YIPF1 (Yip1 domain family member 1)
- ZSCAN9 (zinc finger and SCAN domain containing 9)

Gene list: hydrochlorothiazide-1906
